Set: GSE127251 Ucp1-KO Ctrl 20C Mm InterscapBAT
Species: Homo sapiens
Database: Enrichr library Diabetes Perturbations GEO 2022
Study: GSE127251
Set type: genes differentially expressed in disease samples or models against controls
Resource: https://appyters.maayanlab.cloud/#/Gene_Expression_T2D_Signatures

Down-regulated or lower (193):
ABCB11, ACOT12, ACOT2, ACOX2, ADAM8, ALAS1, ALAS2, ALDH18A1, ALDH1B1, ANGPTL6, ARHGAP20, ARHGAP33, ARHGEF2, ARHGEF37, ATF3, ATF5, ATP6V0D2, AURKB, B4GALNT2, BAIAP2L1, BCAT1, BDH1, BMP8B, BUB1, CARD11,
CARS2, CATSPERD, CBR3, CCL8, CD180, CD2, CD200R1, CD44, CD6, CDCA7, CDCP1, CELA1, CEND1, CFAP161, CLDN23, CLEC4D, CNTFR, CPNE5, CREG1, CSN3, CTH, CTSS, CXCL10, CXCR1, CXCR3,
CYB5R1, CYP46A1, DDIT3, DGKG, DHRS9, DLG2, DLGAP5, DNMT3L, DRD1, DTX3L, DUSP5, DUSP8, E2F2, ELAVL3, ELFN1, ELOVL3, EPN3, ESM1, ETV4, EXTL1, FAM131C, FGF21, FGF9, FHDC1, FKBP11,
FMN1, FREM1, GABBR2, GADD45A, GALNT12, GDF15, GLOD5, GOT1, GPC1, GPNMB, GPR171, GPR3, GRAP2, GREB1, GSTA1, HCN2, HEPHL1, HK1, IFI44, IFIT1, IFIT3, IL2RB, IL7R, IRF7, ISG15,
ITGAX, KCNH6, KIF1A, KLRC2, KRT23, KRT36, LGALS3, LHFPL2, LMNTD1, LRRFIP1, LY9, MAL, MAP1B, MBOAT1, MKI67, MMP12, MPEG1, MREG, MSMP, MTHFD2, MX1, NABP1, NCEH1, NFKBID, NKAIN3,
NPR3, NRXN2, NT5DC2, OAS3, OLR1, P2RY10, PDE1C, PIGR, PIK3AP1, PITX3, PLA2G2E, PLAC8, PLEKHM2, PLIN2, PLK3, PLSCR2, PMAIP1, POU2F3, PPARGC1A, PRR32, PSAT1, PTGDS, PYCR1, PYHIN1, RAB20,
RAET1E, RASEF, REEP6, RGS1, RSAD2, RSPO4, RYR2, SERINC2, SGK2, SGMS2, SH2D2A, SIRPA, SLC22A12, SLC25A34, SLC5A7, SLC7A1, SLC7A5, SLIT1, SNCA, SOAT2, SPTA1, SPTLC3, ST14, STAC2, STAMBPL1,
STBD1, SULT4A1, SYT9, TACR2, TESC, TG, TMEM82, TRIB3, TRIM46, TRIM66, TTC22, TTC28, UPP1, USP18, WDR72, WIPF3, WWC1, ZBP1
